Gene list: RMC-6236_Panc 03.27
Species: Homo sapiens
Database: Harmonizome dataset Tahoe Therapeutics Tahoe 100M Perturbation Atlas
Description: RMC-6236 perturbation in Panc 03.27 cell line (Tahoe Therapeutics)
Set type: drug perturbation
Association: gene-drug perturbation associations by differential expression of gene following drug perturbation
Measurement: gene expression by RNA-seq

Increased expression (100):
FTH1, LOC102724023, HSP90AB1, KRT17, HSP90AA1, EEF2, B2M, RACK1, TMSB4X, EIF1, RPS3, DSPP, NPM1, RPL12, ARRDC3, PCBP2, TXNIP, TIPARP, HIVEP2, PABPC1, RIMKLB, BRD2, EIF4G2, HNRNPA1, PPP1R15A,
PHLDB2, ZFP36L1, ATF3, FAM107B, SYNE2, SOX4, RPS2, NR3C1, RPS8, IFIT2, NEDD9, BIRC3, RPL26, SRRM2, KRT7, EEF1A1, IRS2, RPS12, SQSTM1, SFTPA2, BHLHE40, CFB, NFKBIA, TACSTD2, NCEH1,
RPS18, MYL6, GOLGB1, ATF4, CANX, TPI1, TAF1D, PCLO, YBX3, DNAJC5, KLF6, IL6, IFIT3, MYH9, EIF5, KLHL24, EEF1G, KTN1, TMF1, NACA, SET, HSPA8, RPS4X, KIF5B, RPL3,
RPL18, SON, HSPD1, LAMB3, RB1CC1, PRRC2C, PCDH1, DDX5, MX1, CLDN1, MACF1, ADAR, RPS7, EIF4B, SOX9, ARHGAP42, HNRNPDL, TPM3, DNAJA1, JUN, CALM1, OPTN, RPS27, CD59, AHR

Decreased expression (100):
GAPDH, MAML2, FUT8, ASPH, LAMA4, DLG1, FN1, VCL, PTMA, EMP1, RUNX1, SMURF2, F3, FNDC3B, TPT1, TNFRSF21, HMGA1, ACTN4, LMO7, TMSB10, ARHGEF3, NDRG1, EGR1, TM4SF1, ITGA3,
HIVEP3, CD44, RAD51B, MAP3K13, ANKRD10, NF1, NFAT5, NRIP1, SULF2, PTK2, OSBPL3, HSPA5, AFDN, SYNGAP1, DCBLD2, SMURF1, AGAP1, HERC4, HMGA2, B4GALT5, HNRNPA2B1, RCOR1, MECOM, CD2AP, MUC4,
ANXA2, SEPTIN9, UBE2H, ACTG1, SMYD3, FLNB, TRIO, NT5C2, TMOD3, CMTM7, EPS8, MEF2A, TMEM123, BACE2, TSC22D2, PTPRJ, WWTR1, PDLIM5, GPRC5A, ANLN, KPNB1, GNAS, CASK, FBXO11, INTS6,
SIPA1L3, PARD3, LY6E, GMDS, BCL2L1, GATAD2A, LAMC2, WSB1, ERBIN, ASAP1, GBE1, IGFBP3, FCHSD2, SAMD4A, NPEPPS, SLC20A2, ZMYM2, MARCHF6, CCND1, GNB1, KIAA1671, TPM4, SETD5, DEK, TBL1XR1
